Organism: Homo sapiens
Source: Enrichr library LINCS L1000 Chem Pert
Set type: genes differentially expressed after treatment with a drug or compound
Resource: https://clue.io/

Up-regulated or higher (123):
BCKDHB, UCP3, GNG5, CYP1A2, IFNA16, IFNW1, IGF2R, COX5A, PAH, ADCY9, TBC1D1, GRK6, ATXN10, PTPRC, INPP5B, TGM2, ANAPC5, CYBB, COPZ1, CDK10, KNL1, SEC63, OSBPL1A, KARS1, COCH,
MARF1, HSPA1L, MAPRE3, ITGA2B, ANGPT2, TOX4, NTRK2, GTF3C2, ADAM17, LIMK2, TSSK2, ATP6V0E1, CPNE6, BRD4, GPRASP3, HBB, AAK1, ID4, CASQ2, TG, PPP2R5D, ECEL1, ZBTB24, CD55, AGER,
ERAL1, AURKA, TMEM156, NOS2, WWC2, COPE, ASRGL1, ASCC1, F3, IGFALS, ULK2, ITCH, LILRA6, ADSL, DTX2, MAPKBP1, ID3, PRPF18, ACAA2, PIP4K2A, TP53AIP1, ASS1, IER3IP1, CDC42, COLGALT2,
KRT5, NEU2, PSMB4, IL22RA1, TFDP2, IQCC, LIMCH1, CD164, MPP3, ANGEL2, L1CAM, DICER1, HAX1, CD52, PRR16, SNHG32, RADX, MVB12B, TAF1D, IDH3G, LYST, AP2B1, BABAM2, APOA1, PROM1,
KCNA3, PHC1, ZMYM6, ATP6V0A1, WDR59, MLNR, OGT, CLOCK, KDM4A, NOTCH2, ALDH3A2, EID1, KIF22, EIF3J, IFNA14, DDX28, PRKCI, CCND2, RGS9, JPH3, C1orf56, IGF1R, AK2

Down-regulated or lower (273):
ABCA5, ABCA6, ABCD2, ABCF1, ABLIM1, ACAA1, ACKR2, ACRV1, ACTB, ADAM11, ADAM22, ADAMTS1, ADAMTS7, ADCK2, ADCY10, ADCY2, ADH5, ADORA1, ADSL, AGRP, AIPL1, AJAP1, AKAP13, AKT3, ALDOC,
AMBN, AMDHD2, ANGPTL2, ANKRD10, ANKRD36BP2, ANPEP, ANXA5, AOAH, AOC4P, APLP2, AQP1, AQP4, ARG2, ARHGAP25, ARHGAP32, ARHGAP44, ARID5B, ARIH2, ARL4D, ARL6IP4, ARSL, ASB1, ASIC2, ASMT, ASXL1,
ATG9A, ATP2A3, ATP6AP2, ATP6V0A1, ATP8B4, AUH, AURKB, B3GALNT1, B4GALT1, BABAM2, BACH1, BAD, BASP1, BBS9, BIN3-IT1, BLOC1S1, BNIP3L, BSPRY, C3, C6orf120, CALM1, CALU, CAMK1G, CAMKK2, CARMIL1,
CASP10, CASP3, CAT, CCL11, CCN2, CCNT2, CD163, CD3G, CD4, CD6, CD86, CDC25B, CDH1, CDK9, CDKN1C, CENPF, CENPM, CEP112, CEP83, CHD3, CHI3L1, CKB, CLEC16A, CNIH1, COL8A1,
COPS7A, COPZ2, CPN1, CREB3L2, CREBBP, CREBZF, CRIM1, CROCC, CSF3, CSH1, CSN3, CSNK2A1, CSTB, CTF1, CTRL, CYLD, CYP20A1, CYP27B1, CYP4A11, CYRIA, DAG1, DAP, DAXX, DCBLD2, DDB2,
DDX4, DDX41, DEGS1, DELEC1, DEPDC5, DHRS2, DHX34, DIAPH3, DICER1, DLEU1, DMAC2L, DNAH17, DNAJA3, DNAJA4, DNAJC4, DNAL4, DNALI1, DOK5, DPP6, DSP, DUS1L, DUS2, DYRK1B, EDA, EDNRB,
EED, EEF1D, EGFL6, EGFR, EIF4A1, ELAC1, ELF5, ELK4, ERAP1, ESR1, EXO5, FAM13A, FAM162A, FBRS, FBXL12, FCGBP, FCHSD2, FDFT1, FFAR3, FGF5, FGF6, FKBP4, FLJ42627, FOXC2, FOXH1,
FPR3, FTCD, FUBP3, FUT3, FUT7, GATA3, GGTLC2, GINS4, GJB1, GK, GNA12, GNAI3, GNAL, GNG11, GNPAT, GNPDA1, GNS, GOLGA2, GOLGA7, GOSR1, GOSR2, GPD2, GPR37L1, GPX7, GRAMD1C,
HADHA, HADHB, HAND2, HDGFL3, HEG1, HESX1, HFE, HIF1AN, HIKESHI, HLA-B, HLA-E, HR, HROB, HTATSF1, ICAM1, ICAM3, IGHM, IPO13, JADE2, JMJD6, KAT6A, KHDC4, KIF14, KIF5C, KLHL21,
KXD1, LIPA, LSM14A, MAP2K5, METRN, MNAT1, MYRF, NALF2, NNT, NUP93, OSGIN1, OXA1L, PACRG, PAXBP1, PCM1, PHGDH, PLCB3, PPIL2, PRDX6, PSMC6, PSMD2, PTK2B, RAB3GAP1, RFC2, RHOV,
RPN1, SESN1, SFN, SGCB, SKIC2, SLC19A4P, SMNDC1, SORBS3, SOX11, SPAG7, STAT3, STAT5B, TASOR2, TFDP1, TMCO1, TMEM97, TRMT5, TSR3, USP14, VAV3, WASHC4, XPNPEP1, ZNF586

Gene set: CPC013 MCF7 6H-BRD-K87909389-10.0
